rosiglitazone homo sapiens gpl96 gds2705 chdir
Homo sapiens, Enrichr library Drug Perturbations from GEO 2014

Study: GDS2705
Set type: genes differentially expressed after treatment with a drug or compound
Resource: http://www.ncbi.nlm.nih.gov/geo/

Up-regulated or higher (148):
- SLC25A16 (solute carrier family 25 member 16)
- RPL10 (ribosomal protein L10)
- PPIF (peptidylprolyl isomerase F)
- FABP5 (fatty acid binding protein 5)
- RAD23B (RAD23 nucleotide excision repair protein B)
- ANXA2 (annexin A2)
- YBX1 (Y-box binding protein 1)
- TUBB (tubulin beta class I)
- RPL26 (ribosomal protein L26)
- RPS3 (ribosomal protein S3)
- HMGN1 (high mobility group nucleosome binding domain 1)
- CFL1 (cofilin 1)
- FN1 (fibronectin 1)
- FTH1P5 (ferritin heavy chain 1 pseudogene 5)
- ATP5MJ (ATP synthase membrane subunit j)
- SERPINE1 (serpin family E member 1)
- CSTB (cystatin B)
- HSPD1 (heat shock protein family D (Hsp60) member 1)
- RPS29 (ribosomal protein S29)
- RPL13A (ribosomal protein L13a)
- CLTA (clathrin light chain A)
- OPHN1 (oligophrenin 1)
- PRDX1 (peroxiredoxin 1)
- RPSA (ribosomal protein SA)
- H3P6 (H3 histone pseudogene 6)
- SLC25A3 (solute carrier family 25 member 3)
- RPL39 (ribosomal protein L39)
- TPT1 (tumor protein, translationally-controlled 1)
- SRSF1 (serine and arginine rich splicing factor 1)
- ACTR3 (actin related protein 3)
- AKR1B1 (aldo-keto reductase family 1 member B)
- RPS3A (ribosomal protein S3A)
- CAT (catalase)
- ACTB (actin beta)
- PRDX3 (peroxiredoxin 3)
- EIF1 (eukaryotic translation initiation factor 1)
- SNRPB (small nuclear ribonucleoprotein polypeptides B and B1)
- AKR1C2 (aldo-keto reductase family 1 member C2)
- AKR1C1 (aldo-keto reductase family 1 member C1)
- HSP90AA1 (heat shock protein 90 alpha family class A member 1)
- HNRNPA1P10 (heterogeneous nuclear ribonucleoprotein A1 pseudogene 10)
- VIM (vimentin)
- YWHAE (tyrosine 3-monooxygenase/tryptophan 5-monooxygenase activation protein epsilon)
- RPL27 (ribosomal protein L27)
- GDE1 (glycerophosphodiester phosphodiesterase 1)
- DYNLL1 (dynein light chain LC8-type 1)
- 216342_X_AT
- AKR1C3 (aldo-keto reductase family 1 member C3)
- CANX (calnexin)
- UQCR10 (ubiquinol-cytochrome c reductase, complex III subunit X)
- ACTG1 (actin gamma 1)
- RPS27 (ribosomal protein S27)
- PLAU (plasminogen activator, urokinase)
- FTL (ferritin light chain)
- CCT4 (chaperonin containing TCP1 subunit 4)
- TRIM28 (tripartite motif containing 28)
- PTGES3 (prostaglandin E synthase 3)
- GAPDH (glyceraldehyde-3-phosphate dehydrogenase)
- B2M (beta-2-microglobulin)
- RPLP2 (ribosomal protein lateral stalk subunit P2)
- TUBA1B (tubulin alpha 1b)
- DCBLD2 (discoidin, CUB and LCCL domain containing 2)
- RPS4Y1 (ribosomal protein S4 Y-linked 1)
- RPS5 (ribosomal protein S5)
- RPS16 (ribosomal protein S16)
- CEBPB (CCAAT enhancer binding protein beta)
- PCLAF (PCNA clamp associated factor)
- RPS13 (ribosomal protein S13)
- YWHAQ (tyrosine 3-monooxygenase/tryptophan 5-monooxygenase activation protein theta)
- PLIN2 (perilipin 2)
- COL6A1 (collagen type VI alpha 1 chain)
- LDHA (lactate dehydrogenase A)
- RPS11 (ribosomal protein S11)
- RPL7A (ribosomal protein L7a)
- HINT1 (histidine triad nucleotide binding protein 1)
- TNFRSF1A (TNF receptor superfamily member 1A)
- DYNLRB1 (dynein light chain roadblock-type 1)
- HSPA8 (heat shock protein family A (Hsp70) member 8)
- CA12 (carbonic anhydrase 12)
- CAV1 (caveolin 1)
- HMGB1 (high mobility group box 1)
- MGST3 (microsomal glutathione S-transferase 3)
- RPS4X (ribosomal protein S4 X-linked)
- RPL27A (ribosomal protein L27a)
- RPS17 (ribosomal protein S17)
- SEPTIN2 (septin 2)
- CAPRIN1 (cell cycle associated protein 1)
- RPS24 (ribosomal protein S24)
- EEF1A1 (eukaryotic translation elongation factor 1 alpha 1)
- YWHAZ (tyrosine 3-monooxygenase/tryptophan 5-monooxygenase activation protein zeta)
- DKC1 (dyskerin pseudouridine synthase 1)
- RPS28 (ribosomal protein S28)
- KDELR2 (KDEL endoplasmic reticulum protein retention receptor 2)
- BTF3 (basic transcription factor 3)
- RPS19 (ribosomal protein S19)
- TRMT112 (tRNA methyltransferase activator subunit 11-2)
- ANXA5 (annexin A5)
- ANXA1 (annexin A1)
- SQSTM1 (sequestosome 1)
- SPTBN1 (spectrin beta, non-erythrocytic 1)
- DLC1 (DLC1 Rho GTPase activating protein)
- HUWE1 (HECT, UBA and WWE domain containing E3 ubiquitin protein ligase 1)
- GCSHP5 (GCSH pseudogene 5)
- RPS23 (ribosomal protein S23)
- ATP5MC3 (ATP synthase membrane subunit c locus 3)
- PGK1 (phosphoglycerate kinase 1)
- TBCB (tubulin folding cofactor B)
- RPL38 (ribosomal protein L38)
- UBB (ubiquitin B)
- COTL1 (coactosin like F-actin binding protein 1)
- SYPL1 (synaptophysin like 1)
- TUBB3 (tubulin beta 3 class III)
- ACLY (ATP citrate lyase)
- UBC (ubiquitin C)
- PSME3 (proteasome activator subunit 3)
- ECH1 (enoyl-CoA hydratase 1)
- ALDH1A1 (aldehyde dehydrogenase 1 family member A1)
- RPS18 (ribosomal protein S18)
- FADS2 (fatty acid desaturase 2)
- 221798_X_AT
- PFN1 (profilin 1)
- TRAM1 (translocation associated membrane protein 1)
- RPS7 (ribosomal protein S7)
- RPS2 (ribosomal protein S2)
- OAZ1 (ornithine decarboxylase antizyme 1)
- CALM2 (calmodulin 2)
- RPS21 (ribosomal protein S21)
- EPAS1 (endothelial PAS domain protein 1)
- PKM (pyruvate kinase M1/2)
- NONO (non-POU domain containing octamer binding)
- TRIM16 (tripartite motif containing 16)
- ANGPTL4 (angiopoietin like 4)
- KRT7 (keratin 7)
- PSMA2 (proteasome 20S subunit alpha 2)
- RPL7 (ribosomal protein L7)
- RPL23A (ribosomal protein L23a)
- RPS6 (ribosomal protein S6)
- SFN (stratifin)
- VDAC1 (voltage dependent anion channel 1)
- S100A6 (S100 calcium binding protein A6)
- HNRNPH1 (heterogeneous nuclear ribonucleoprotein H1)
- RPL12 (ribosomal protein L12)
- DBI (diazepam binding inhibitor, acyl-CoA binding protein)
- RPLP0 (ribosomal protein lateral stalk subunit P0)
- RPL21 (ribosomal protein L21)
- CALR (calreticulin)
- RPL22 (ribosomal protein L22)
- DSTN (destrin, actin depolymerizing factor)

Down-regulated or lower (349):
H3-3B, PLEKHJ1, F8A1, STRAP, EEF2, ACAA1B, CLU, EIF4A1, LCMT1, LOC100910406, RPN1, DSP, CILK1, H1-0, ARFGAP3, RPL3, EIF4EBP3, SERPINB1A, SLC66A2, HDLBP, EIF3J, MT-ND3, BCKDHB, WBP1L, PLA2G1B,
ZFAND6, PTGER3, MANF, CCNQP1, DBP, CTNNB1, VDAC2, MRFAP1, EIF4A2, TRIM28, RPL41, SIDT2, RPL15, XBP1, YPEL5, POLR1D, FGFRL1, CTNNA1, RPS9, RPL11, XDH, P2RX4, DDX5, DSTN, OTUD5,
VDAC1, RHEB, CLTA, HNRNPU, EEF1B2, SPPL3-PS1, EIF3A, RPS11, RPS17, AHCY, UQCRC1, PABPC4, INS1, SRSF5, TMEM259, EIF1, MRPL9, BTF3, FAM120A, GSN, DTNB, EDEM2, RPS8, GNB2, CHCHD10,
NOP53, LPIN3, COPS2, CKS1B, RACK1, KPNB1, SERTAD2, MIGA2, KRT18, GPT, TNPO1, RGD1565192, RCC2, LOC100360501, RPL34, AKR1A1, YIPF5, GDE1, TST, TRPC4AP, WNK2, PELO, TPT1, GSTP1, BET1,
TXNL1, LOC100365443, SSR3, DCAF11, COL3A1, NACA, DOHH, PRKAR1B, RPS3, IP6K1, FUT1, SPCS3, GLRX3, ID2, ANGPT1, CD74, MRPS18B, RPL17, EEF1D, RPS6, KDELR2, PAH, ADSS2, GNAS, UGT1A5,
TMSB4X, EIF3D, ATP5MC3, FUS, RPL10A, LOC100912996, PDIA2, SACM1L, AP3D1, RPL12, GNPNAT1, LOC257642, CWC15, AMY2, RPL22, NQO1, LBH, SARAF, KALRN, CHPF, B2M, SLC25A5, SGSM3, RCL1, MT2A,
WDTC1, RGD1307752, SERPINB6, CCT4, PPIA, BASP1, ARFGAP2, SLC38A5, PCBP2, SPINK1, FYRD1, MYL12A, MLYCD, SLC25A3, RPL6, RPS10, CD63, COX7C, RRBP1, DDT, PTPRF, CABLES1, EIF4G2, SOD1, LMTK2,
PSMB5, NCLN, BCKDK, RPS27, CCKAR, MT1HL1, RPL31, UBA52, REG3A, ATP5F1B, UBXN4, PKN1, TMEM109, ARCN1, GSTT2, EIF2S2, RPS14, MT-ND2, LOC688473, HSP90B1, RPL4, RPL10, MOB1A, RPL37, CPSF1,
HMGB1P1, GRSF1, MAN1B1, SON, SQSTM1, POR, RPS15A, CD24, LOC100362298, LRRC59, BHLHE41, KRT81, RPL18A, RPL13A, MT1X, CENPB, SLC30A2, APH1B, RPL35, PTP4A3, ALDOA, CELA1, EIF2AK3, MTARC2, RPL14,
P8, RPL18, RPL5, U2AF2, CPB1, TSPAN4, AP2M1, EIF3H, FAM234A, GLS2, RAB3D, GYG1, PER2, NME1-NME2, GGH, REXO2, NPM1, KRT8, PRPF19, PA2G4, CDK2AP2, MUC1, PCK2, CRY2, ATF4,
MT1H, EGLN2, GLUL, HID1, GNAI3, RPSA, GABARAP, SEC23B, EDC4, CTSB, RNF181, RPS19, CLIC1, SQOR, SRP72, REG1A, ACY1, IRAK1, ITGB4, NAT8, GGT1, CST3, ATP5PB, ANP32B, RHBDF1,
P4HB, TAMALIN, PINK1, ASH2L, LOC100365370, RPL36A, SLC37A4, IFRD1, TPM1, SH3BP1, TMED3, ATIC, FEM1A, LOC100911177, DNAJB9, SRP68, LOC728026, SYCN, RPL7, EIF3K, NUCLEOLIN, TAGLN2, OCLN, LOC100360413, FAU,
WFS1, RPS29, SELENBP1, STX5, NONO, RPS4X, RPL26, RPS27A, TRABD, COG1, SEC11C, AQP8, PDCD4, CREG1, SFPQ, SLC25A6, GDI2, APP, ECH1, EIF3E, RGD1562301, UBXN1, HSPA5, TXNIP, EIF4H,
TFF2, AMY1A, SRSF2, PRSS1, UBA5, SEC61A1, MT-CYB, GLUD1, PTMA, ENO1, RNASE4, RPL19, EIF3M, FOXA2, EPCAM, SERBP1, LMO4, TSC22D1, RPL36AL, CMAS, YWHAH, HNRNPH1, PRDX4, SLC39A7
